CPC018 NPC 24H-dcebio-10.0
Homo sapiens, Enrichr library LINCS L1000 Chem Pert

Set type: genes differentially expressed after treatment with a drug or compound
Resource: https://clue.io/

Up-regulated or higher (75):
- GRID2 (glutamate ionotropic receptor delta type subunit 2)
- DOP1A (DOP1 leucine zipper like protein A)
- ZNRF4 (zinc and ring finger 4)
- CLN5 (CLN5 lysosomal BMP synthase)
- HAVCR1 (hepatitis A virus cellular receptor 1)
- EIF4EBP1 (eukaryotic translation initiation factor 4E binding protein 1)
- CAST (calpastatin)
- COL4A6 (collagen type IV alpha 6 chain)
- CLCNKB (chloride voltage-gated channel Kb)
- HCG4B (HLA complex group 4B)
- GAR1 (GAR1 ribonucleoprotein)
- ZP2 (zona pellucida glycoprotein 2)
- APOOL (apolipoprotein O like)
- ADH5 (alcohol dehydrogenase 5 (class III), chi polypeptide)
- NUDT7 (nudix hydrolase 7)
- CTTN (cortactin)
- DTNA (dystrobrevin alpha)
- ARIH2 (ariadne RBR E3 ubiquitin protein ligase 2)
- ADD3 (adducin 3)
- LSM14A (LSM14A mRNA processing body assembly factor)
- AGK (acylglycerol kinase)
- ASRGL1 (asparaginase and isoaspartyl peptidase 1)
- RERE (arginine-glutamic acid dipeptide repeats)
- RBMS1 (RNA binding motif single stranded interacting protein 1)
- QTGAL (queuosine-tRNA galactosyltransferase)
- TCF12 (transcription factor 12)
- LOX (lysyl oxidase)
- ITPKA (inositol-trisphosphate 3-kinase A)
- CYP51A1 (cytochrome P450 family 51 subfamily A member 1)
- TUBB6 (tubulin beta 6 class V)
- PHKG2 (phosphorylase kinase catalytic subunit gamma 2)
- NUP133 (nucleoporin 133)
- EDAR (ectodysplasin A receptor)
- MVB12B (multivesicular body subunit 12B)
- RRP8 (ribosomal RNA processing 8)
- DUSP22 (dual specificity phosphatase 22)
- PYCR1 (pyrroline-5-carboxylate reductase 1)
- SLC14A2 (solute carrier family 14 member 2)
- CCL5 (C-C motif chemokine ligand 5)
- DYNC2LI1 (dynein cytoplasmic 2 light intermediate chain 1)
- FDFT1 (farnesyl-diphosphate farnesyltransferase 1)
- FTSJ1 (FtsJ RNA 2'-O-methyltransferase 1)
- HOXA10 (homeobox A10)
- TNFRSF11B (TNF receptor superfamily member 11b)
- ADK (adenosine kinase)
- ZZEF1 (zinc finger ZZ-type and EF-hand domain containing 1)
- HSD17B11 (hydroxysteroid 17-beta dehydrogenase 11)
- ZZZ3 (zinc finger ZZ-type containing 3)
- PPCDC (phosphopantothenoylcysteine decarboxylase)
- AKAP13 (A-kinase anchoring protein 13)
- RBM15B (RNA binding motif protein 15B)
- AK2 (adenylate kinase 2)
- TRIM13 (tripartite motif containing 13)
- BMP10 (bone morphogenetic protein 10)
- PTPRF (protein tyrosine phosphatase receptor type F)
- TDRD3 (tudor domain containing 3)
- HNF4A (hepatocyte nuclear factor 4 alpha)
- TAF1D (TATA-box binding protein associated factor, RNA polymerase I subunit D)
- JMJD7 (jumonji domain containing 7)
- MBNL1 (muscleblind like splicing regulator 1)
- CFLAR (CASP8 and FADD like apoptosis regulator)
- CEP104 (centrosomal protein 104)
- L1CAM (L1 cell adhesion molecule)
- CYP2W1 (cytochrome P450 family 2 subfamily W member 1)
- CHRNA9 (cholinergic receptor nicotinic alpha 9 subunit)
- SGF29 (SAGA complex associated factor 29)
- OXA1L (OXA1L mitochondrial inner membrane insertase)
- ASGR1 (asialoglycoprotein receptor 1)
- CLDN15 (claudin 15)
- PPARG (peroxisome proliferator activated receptor gamma)
- COL8A2 (collagen type VIII alpha 2 chain)
- EPOR (erythropoietin receptor)
- NFIL3 (nuclear factor, interleukin 3 regulated)
- NPDC1 (neural proliferation, differentiation and control 1)
- VGLL4 (vestigial like family member 4)

Down-regulated or lower (66):
- CEBPD (CCAAT enhancer binding protein delta)
- ATP6V1D (ATPase H+ transporting V1 subunit D)
- ZSCAN5A (zinc finger and SCAN domain containing 5A)
- PPIA (peptidylprolyl isomerase A)
- ABL1 (ABL proto-oncogene 1, non-receptor tyrosine kinase)
- KIF18B (kinesin family member 18B)
- LHCGR (luteinizing hormone/choriogonadotropin receptor)
- ZWILCH (zwilch kinetochore protein)
- ADAM2 (ADAM metallopeptidase domain 2)
- ASGR2 (asialoglycoprotein receptor 2)
- BRCA2 (BRCA2 DNA repair associated)
- IMPG2 (interphotoreceptor matrix proteoglycan 2)
- HMOX1 (heme oxygenase 1)
- COPB2 (coat protein complex I subunit beta 2)
- RPL39L (ribosomal protein L39 like)
- ITGB3 (integrin subunit beta 3)
- POU4F2 (POU class 4 homeobox 2)
- FASTKD5 (FASTK mitochondrial RNA regulator 5)
- CACYBP (calcyclin binding protein)
- BCL6 (BCL6 transcription repressor)
- COL16A1 (collagen type XVI alpha 1 chain)
- PLSCR1 (phospholipid scramblase 1)
- H2AC6 (H2A clustered histone 6)
- CEACAM5 (CEA cell adhesion molecule 5)
- CRK (CRK proto-oncogene, adaptor protein)
- TGFBR2 (transforming growth factor beta receptor 2)
- DCAF11 (DDB1 and CUL4 associated factor 11)
- ATP2B3 (ATPase plasma membrane Ca2+ transporting 3)
- NR2F6 (nuclear receptor subfamily 2 group F member 6)
- GNPTAB (N-acetylglucosamine-1-phosphate transferase subunits alpha and beta)
- DHRS2 (dehydrogenase/reductase 2)
- ANKRA2 (ankyrin repeat family A member 2)
- SPDL1 (spindle apparatus coiled-coil protein 1)
- MYO1F (myosin IF)
- PMPCA (peptidase, mitochondrial processing subunit alpha)
- GPX7 (glutathione peroxidase 7)
- TPI1 (triosephosphate isomerase 1)
- ST3GAL6 (ST3 beta-galactoside alpha-2,3-sialyltransferase 6)
- PAFAH1B3 (platelet activating factor acetylhydrolase 1b catalytic subunit 3)
- EPN2 (epsin 2)
- PNLIPRP2 (pancreatic lipase related protein 2 (gene/pseudogene))
- EPS8 (EGFR pathway substrate 8, signaling adaptor)
- RARB (retinoic acid receptor beta)
- DDX18 (DEAD-box helicase 18)
- FBXL12 (F-box and leucine rich repeat protein 12)
- BCL7A (BAF chromatin remodeling complex subunit BCL7A)
- PMP22 (peripheral myelin protein 22)
- ADGRE3 (adhesion G protein-coupled receptor E3)
- ARL1 (ARF like GTPase 1)
- ZSCAN18 (zinc finger and SCAN domain containing 18)
- ZSWIM1 (zinc finger SWIM-type containing 1)
- NPBWR2 (neuropeptides B and W receptor 2)
- NR4A2 (nuclear receptor subfamily 4 group A member 2)
- IL16 (interleukin 16)
- HFE (homeostatic iron regulator)
- SPATA6 (spermatogenesis associated 6)
- BBLN (bublin coiled coil protein)
- IDS (iduronate 2-sulfatase)
- CDK7 (cyclin dependent kinase 7)
- DDOST (dolichyl-diphosphooligosaccharide--protein glycosyltransferase non-catalytic subunit)
- ZNF821 (zinc finger protein 821)
- FOLH1 (folate hydrolase 1)
- DLX5 (distal-less homeobox 5)
- APOC4 (apolipoprotein C4)
- ADAR (adenosine deaminase RNA specific)
- CDK2 (cyclin dependent kinase 2)
